Organism: Homo sapiens
Source: Enrichr library L1000 Kinase and GPCR Perturbations
Set type: genes differentially expressed after knockdown, knockout, mutation or overexpression of the named gene
Resource: https://clue.io/

Up-regulated or higher (300):
IGSF9B, PTTG2, TMEM156, HRH4, PNN, NR5A1, SREK1IP1, LBX1, KHDC4, HTR7P1, ZFTRAF1, TNPO1, ESR1, DYM, ZNF611, IBTK, BTBD7, ST20, RHOD, CASQ2, GNG7, ARHGDIG, H4C6, IL17A, ADCK2,
EXOC7, SYNPO2L, SMPX, LLPH, OGA, CSNK1D, H2AC16, SIGLEC8, ST3GAL6, CAND1, DECR1, HDGF, TMEM94, SRGN, PLEKHH3, SGCA, NPFF, CDON, KCND1, CD44, TMEM260, WDR44, NIN, KRT35, C22orf46P,
TRADD, FBXW10B, ACADS, ATP1B4, ZSCAN12, SARDH, FZD8, PRKCG, CDK2AP2, TIPARP, KNL1, ADGRB1, IFNA16, CTAGE1, WNT1, ZFPL1, COQ8A, MGAT5, FSTL4, SMARCA2, SNTB2, GRM2, IL18BP, PPARA, DISC1,
NPC1L1, CSN1S1, RPS2P45, ZNF556, PIK3R4, DTX3, GTF2H2B, PRR11, ACTA2, TRIM3, CMKLR2, PRX, ABCC9, TAS2R14, IGH, CKMT2, TRPM8, ZGPAT, SSTR2, ZMYM5, AFDN, URGCP, POM121, PSEN2, ASCL2,
CYP24A1, KRTAP2-4, OR3A2, ATF7IP2, ALOX5, COA7, RAVER2, SMA4, TRAT1, GPX3, SCLY, GRIN2D, CCT4, TRMT44, WBP1L, BTRC, SMG5, INTS3, C1QTNF1, MLLT1, RAD54B, PCDHGA1, PEX10, BFSP2, KCNJ10,
RORB, PPARGC1A, RECQL5, ZBTB7C, SERP1, UPK2, LAMA2, SYT5, H2AP, GDNF, DOP1A, FBXO24, PAH, TRIM5, VEZT, HMGN5, PRDM16, NTN3, PPIAL4A, OPN1SW, RCHY1, LIMS3, CHIA, LOC100134713, SP3P,
GABRP, NOC3L, CYBC1, BAG5, KLF12, H3C6, PDK2, PAX8, H2AC18, LIMD1, CNKSR1, SRPK3, DCTN1, ATP1A2, PSKH1, CDK5RAP3, MCCC2, ADRA1B, ASF1A, MLL4, DLG5, DLGAP1, SYCE1L, ULK4, CD80,
AKAP8L, CHPF, SLC25A14, DBF4B, ANP32A-IT1, SMAD5-AS1, AASS, CHRNA1, PDCD4, CACNA1E, MARCHF5, CRACDL, ZNF75D, MED6, PRMT8, LAMC2, KCNH1, FKBP14, FOXB1, IL2, KLHDC4, SLC25A42, GPR137, IDUA, PKNOX1,
RCBTB1, CNOT4, RBM26, EVL, GRB2, RASGRP2, RBP4, LCOR, ITGB1, FASN, IGHA1, CEP152, TRPM4, FAM120C, NPC1, DIAPH3, SNAP25, NSUN7, BMAL2, LAGE3, IGHMBP2, MYF5, DAGLA, CD4, DDR1-DT,
NAV3, ZNF44, CAPN10, GSTA4, YY1, SLC6A4, MAPK4, GPR135, C2CD2, SYNE1, ZNF227, SCN11A, CHRND, TPM2, GLRA1, S1PR2, H2AX, CHRNB4, AVIL, LOC100131298, CHD5, IMP3, CALCR, MBTD1, PHYHIP,
PRMT2IP, LRRC14, PDE4DIP, NAA60, SPATA6L, VPS35, GPM6A, PCDHA2, RPL39L, C9orf40, CRHR1, ITGB4, ACSL6, RAB7A, SLC25A30, UCN, NUDT13, AP1S1, KIAA0087, OR2H1, TREH, PPCDC, OXT, FGD2, KLRC4,
OSBPL7, CDK13, H2AC15, RFC1, CDH20, BRSK2, NRDE2, TRBV10-2, RBM12B-AS1, PIGL, MAPK8IP3, EFNA2, PHF21A, KRTAP4-7, ZNF154, GARNL3, EEF1AKMT2, HCRTR1, MAU2, H3-4, DEF6, ZNF518A, PCDHA10, CACNG2, FAM76A

Down-regulated or lower (300):
ABCC4, ACADL, ACR, ADD2, ADNP2, AGPS, ALX3, ANG, ANKRD2, ANXA11, APC, APOL3, APP, ARF3, ASB13, ASIP, ATG10, ATG9A, ATP2C1, ATXN8OS, BCCIP, BCL2, BLTP1, BSCL2, BSDC1,
BTBD18, CA14, CAPN2, CASP9, CASR, CCDC134, CCK, CCNB1, CCR4, CD101, CD70, CDC37L1, CDH7, CDKN2AIP, CEBPB, CELA3A, CFAP46, CKAP4, CLCC1, CLPS, CNTN1, COQ6, COX16, CPAP, CRABP2,
CRHR2, CSTF2, CTDSPL, CTRB2, CTRC, CTSL, CYP4A11, DAP, DAPK2, DDX47, DGCR11, DIABLO, DKKL1, DNAH3, EEF2KMT, EFR3B, EIF2B1, ELAC2, ELAVL4, ELF1, ENTREP2, EOGT, ETV7, EXOSC2, FADS1,
FBXO42, FBXO7, FGF23, FMO6P, FZR1, GABPA, GABRR2, GFOD2, GINS2, GIT2, GJB4, GNAO1, GNG4, GOLGA1, GOT2, GPC5, GPR12, GPR21, GRHPR, GRIN2C, HFE, HMGB1, HNRNPD, HP1BP3, HPCAL1,
HROB, HSD17B11, IHH, IK, IKZF4, IL22, IL3, IRF3, ISCA1, ISL1, ITGA9, ITGB1BP1, JUND, KALRN, KAT8, KCNG1, KCNJ5, KCNMB2, KDM3A, KIR2DS1, KLHL18, KLKB1, KMT2D, KRT32, KRTAP5-9,
LANCL1, LINC00652, LOC100507619, LOC283683, LOC441601, LONP1, LONRF3, LPCAT4, LRRC23, LSM1, LTK, MAGEA3, MAN1B1, MAP3K6, MAS1, MAST4, MED27, METTL22, METTL5, MPP3, MRPS2, MTMR12, MTMR2, MTREX, MYO19,
NAA11, NAA50, NANS, NBL1, NCAPD3, NDUFA13, NDUFB6, NDUFS1, NELFB, NENF, NEUROD4, NIPAL3, NOCT, NOL12, NOS3, NPY6RP, NR2C1, NR2E1, NSA2, NUCB1, NUP37, NUP88, OCEL1, OPTN, OR1A1,
OR5I1, OR6A2, OR7A5, OSBP, PARD3, PART1, PCDH1, PCNA, PGPEP1, PGRMC2, PHGDH, PIK3C3, PLEKHM2, PLK3, PMPCA, PNLIPRP1, POLR2C, POLR3B, POLR3F, PPIB, PPIL2, PPP1R12B, PPP1R2, PRAMEF10, PRAMEF12,
PRDM11, PRKAR2A, PRND, PSMB2, PSMD11, PTPN11, PXMP4, RABIF, RANBP2, RBL2, REG1CP, RMDN3, RNF130, RNF17, RPS14, RSRC2, RUSF1, SC5D, SDHAP1, SEH1L, SEMA3C, SF3B1, SH2D4A, SHB, SIN3B,
SLC12A6, SLC25A6, SLC30A5, SLC39A2, SLC6A5, SLC8B1, SMAGP, SMARCA5, SMYD3, SNAPC4, SNRNP27, SNX4, SNX7, SOCS6, SOD3, SRP54, SSB, STARD8, STX17, SYNC, SYNGR1, TAF1, TAF6L, TARS2, TBC1D15,
TCP10L3, TERF1, TES, TEX261, TFAP4, TFDP3, TIMM17A, TM4SF4, TMED7, TMEM140, TMEM164, TMEM208, TMEM53, TNFSF12, TOR1A, TOR4A, TP53BP2, TPMT, TRDMT1, TRIM2, TRPV5, TSPAN4, TUBA1B, TUBA1C, U2SURP,
UBE2NL, UCK2, UGGT1, UROD, USB1, USP25, UTP20, VAC14, VAMP4, VDAC3, WDR13, YJU2, YME1L1, ZBTB5, ZDHHC3, ZKSCAN3, ZNF287, ZNF35, ZNF384, ZNF395, ZNF544, ZNF586, ZNF614, ZNF638, ZSCAN32

Set: CXCR2 knockdown 96h A375
